Organism: Homo sapiens
Source: Harmonizome dataset LINCS L1000 CMAP Signatures of Differentially Expressed Genes for Small Molecules
Set type: small molecule perturbation
Association: gene-small molecule associations by differential expression of gene following small molecule perturbation
Measurement: gene expression by L1000 assay

Increased expression (57):
C1R, GADD45B, SMPDL3A, ALDOC, SLC2A3, AHNAK2, TGFA, LBH, TMEM45A, BHLHE40, DDIT4, EGLN3, PNMA2, BNIP3, PAM, KDM3A, INSIG2, MXI1, COXFA4L2, ENO2, ATF3, PGK1, BNIP3L, AK4, SPAG4,
ADGRG2, PLTP, TMEM100, ADM, MT1F, 1060P11.3, HK2, YBX3, VEGFA, IL32, MT1X, GPI, ACKR3, LDHA, NDRG1, DEPP1, CELF2, PFKFB3, SLC2A1, PGM1, MAP1B, RNF167, HCAR3, HMOX1, FABP7,
P4HA2, LOXL2, SLC16A3, P4HA1, ANOS1, DUSP3, SCG5

Decreased expression (26):
CD200 CD24 CDH3 CENPA CKS2 CRISP3 CSTA ENPP2 ESR1 FLRT3 FMO2 GATA3 GRIA2 KANK1 KRT14 KYNU MAP7 MNDA MTA1 PDLIM5 PLA2G7 POSTN RARRES1 RRS1 TOP2A
TPD52L1

Gene list: BRD-K95196255_-666_MCF7_6.0_h_10.0_um
